Organism: Homo sapiens
Source: Harmonizome dataset CMAP Signatures of Differentially Expressed Genes for Small Molecules
Set type: small molecule perturbation
Association: gene-small molecule associations by differential expression of gene following small molecule perturbation
Measurement: gene expression by microarray

Increased expression (97):
- ABCC3 (ATP binding cassette subfamily C member 3)
- ACRV1 (acrosomal vesicle protein 1)
- ADAMTS5 (ADAM metallopeptidase with thrombospondin type 1 motif 5)
- ADAP2 (ArfGAP with dual PH domains 2)
- ARL3 (ARF like GTPase 3)
- BCAN (brevican)
- BIRC3 (baculoviral IAP repeat containing 3)
- BRF1 (BRF1 general transcription factor IIIB subunit)
- C3orf18 (chromosome 3 open reading frame 18)
- CACNA1I (calcium voltage-gated channel subunit alpha1 I)
- CD4 (CD4 molecule)
- CHRNA2 (cholinergic receptor nicotinic alpha 2 subunit)
- CLCN7 (Cl-/H+ antiporter 7)
- CNTN1 (contactin 1)
- CSF2RB (colony stimulating factor 2 receptor subunit beta)
- DGCR8 (DGCR8 microprocessor complex subunit)
- DNAJC24 (DnaJ heat shock protein family (Hsp40) member C24)
- DRD2 (dopamine receptor D2)
- DYM (dymeclin)
- DYNC1I1 (dynein cytoplasmic 1 intermediate chain 1)
- EPHA5 (EPH receptor A5)
- ERN1 (endoplasmic reticulum to nucleus signaling 1)
- FBXW10B (F-box and WD repeat domain containing 10B)
- FCMR (Fc mu receptor)
- FGD1 (FYVE, RhoGEF and PH domain containing 1)
- FGF21 (fibroblast growth factor 21)
- FKBP6 (FKBP prolyl isomerase family member 6 (inactive))
- GGT1 (gamma-glutamyltransferase 1)
- GPR137 (G protein-coupled receptor 137)
- GRIK5 (glutamate ionotropic receptor kainate type subunit 5)
- H3C2 (H3 clustered histone 2)
- HAUS5 (HAUS augmin like complex subunit 5)
- HERC2P3 (HERC2 pseudogene 3)
- HMGN5 (high mobility group nucleosome binding domain 5)
- HPX (hemopexin)
- HYMAI (hydatidiform mole associated and imprinted)
- ICAM1 (intercellular adhesion molecule 1)
- ICOSLG (inducible T cell costimulator ligand)
- IFT54 (intraflagellar transport 54)
- IGHA1 (immunoglobulin heavy constant alpha 1)
- ITGB3 (integrin subunit beta 3)
- IZUMO4 (IZUMO family member 4)
- KANK1 (KN motif and ankyrin repeat domains 1)
- KDM4B (lysine demethylase 4B)
- KHSRP (KH-type splicing regulatory protein)
- KIT (KIT proto-oncogene, receptor tyrosine kinase)
- LAT2 (linker for activation of T cells family member 2)
- LCOR (ligand dependent nuclear receptor corepressor)
- LIMK1 (LIM domain kinase 1)
- LIMS2 (LIM zinc finger domain containing 2)
- MAFF (MAF bZIP transcription factor F)
- MMP13 (matrix metallopeptidase 13)
- MN1 (MN1 proto-oncogene, transcriptional regulator)
- MS4A1 (membrane spanning 4-domains A1)
- MST1R (macrophage stimulating 1 receptor)
- N4BP2L2-IT2 (N4BPL2 intronic transcript 2)
- NECAB2 (N-terminal EF-hand calcium binding protein 2)
- NR2F1 (nuclear receptor subfamily 2 group F member 1)
- OAS2 (2'-5'-oligoadenylate synthetase 2)
- PACS1 (phosphofurin acidic cluster sorting protein 1)
- PCDHGA3 (protocadherin gamma subfamily A, 3)
- PDLIM5 (PDZ and LIM domain 5)
- PGGHG (protein-glucosylgalactosylhydroxylysine glucosidase)
- PHF20L1 (PHD finger protein 20 like 1)
- PLCH1 (phospholipase C eta 1)
- PLK3 (polo like kinase 3)
- PPARD (peroxisome proliferator activated receptor delta)
- PRX (periaxin)
- PSMB1 (proteasome 20S subunit beta 1)
- PTGDS (prostaglandin D2 synthase)
- PTGS1 (prostaglandin-endoperoxide synthase 1)
- QTGAL (queuosine-tRNA galactosyltransferase)
- RARRES2 (retinoic acid receptor responder 2)
- REC8 (REC8 meiotic cohesin complex component)
- RNASE2 (ribonuclease A family member 2)
- RNF126P1 (ring finger protein 126 pseudogene 1)
- RPH3A (rabphilin 3A)
- RPL10L (ribosomal protein L10 like)
- RPL7 (ribosomal protein L7)
- SFI1 (SFI1 centrin binding protein)
- SFTPB (surfactant protein B)
- SLC6A12 (solute carrier family 6 member 12)
- SLC6A13 (solute carrier family 6 member 13)
- SNHG14 (small nucleolar RNA host gene 14)
- SPRR3 (small proline rich protein 3)
- STAT4 (signal transducer and activator of transcription 4)
- STEAP4 (STEAP4 metalloreductase)
- TCF3 (transcription factor 3)
- TCF7L1 (transcription factor 7 like 1)
- TDRKH (tudor and KH domain containing)
- TNFRSF25 (TNF receptor superfamily member 25)
- TP53I11 (tumor protein p53 inducible protein 11)
- TRIO (trio Rho guanine nucleotide exchange factor)
- VN1R1 (vomeronasal 1 receptor 1)
- ZMAT4 (zinc finger matrin-type 4)
- ZNF197 (zinc finger protein 197)
- ZNF358 (zinc finger protein 358)

Decreased expression (98):
ABHD17B, ADAM15, ADTRP, AGPAT3, AKT2, ARHGEF26, BAGE, BICDL1, C5AR1, CCDC71, CDK6, CDKN2AIP, CEMIP, CHRNA6, CSF1R, CYP20A1, CYP2B7P, DDX51, DNMT3A, DOCK4, DRC9, DRD1, EHMT1, EPB41L5, ERCC2,
FARP2, GABBR1, GATC, GCNT2, GNA13, GPR176, GTF2I, GUCY1B2, H1-3, H2AC13, H4C6, HDAC11, HERC5, HMOX1, HOXC4, HP1BP3, IDI2-AS1, IL12RB1, IL22, KCTD20, KRT15, LHPP, LIF, LMAN1, LOC390998,
MCOLN1, METTL16, MFGE8, MTNAP1, NAA80, NFKBIL1, NME5, NOCT, NT5E, ODAD2, ONECUT2, PARD6A, PCDHGA8, PDIA3, PEX26, PLEKHA2, PMCH, PODNL1, POLR1F, QPCT, RCN1, RFXAP, RNASEL, RRAGB, SCARA3,
SCD5, SIX1, SLC7A2, SMG1, SPRYD7, SREK1IP1, SUV39H2, SYNC, TADA2A, TENT5C, TEP1, THRAP3, TMEM209, TMEM53, TNS2, UPK3B, WDR76, ZBTB6, ZKSCAN3, ZNF134, ZNF286A, ZNF423, ZNF480

Gene list: 2,6-dimethylpiperidine-3889
